# L-655708

Organism: Homo sapiens
Source: Enrichr library LINCS L1000 Chem Pert Consensus Sigs
Set type: genes differentially expressed after treatment with a drug or compound
Resource: https://maayanlab.cloud/sigcom-lincs/#/Download

Up-regulated or higher (246):
ACAT2, ADA2, ADO, ALDH3A1, ALOX5, ANO10, ANXA11, ANXA3, ANXA5, APLP1, APOC1, AQP3, ARHGAP15, ARPP19, ARPP21, ASAP2, ASRGL1, ATAD2, ATP5MC3, ATP6V0E2, AXL, BHLHE41, C2CD2, C7, CASP8,
CCDC47, CCDC86, CCL19, CCNA2, CCP110, CCR1, CCR2, CCR5, CD14, CD48, CD9, CD96, CDCA3, CDH6, CDK6, CDKN2A, CEP55, CEP57, CLDN10, CLEC7A, CLIC5, CLMN, CMC2, CNPY3, COL4A6,
COL6A2, COPS7A, COX7B, CP, CPE, CPVL, CREB3L1, CRIP1, CSTA, CSTB, CTSC, CTSH, CXADR, CYB561, CYBB, CYCS, CYP1B1, DHRS3, DLD, DOCK4, DSCC1, E2F2, EFR3A, EIF2S3, EIF5B,
EMP3, EMX2, ENDOD1, ENTPD1, EPN2, ETV4, EVI2A, FBLN5, FCER1A, FCN1, FDX1, FEZ2, FHOD1, FKBP5, FN1, FOLR1, FOXA1, FOXF1, FZD10, FZD6, GABRE, GCA, GLIPR1, GNAS, GPI,
GRIA2, GUCY1A1, HAT1, HCFC1R1, HEY1, HIGD2A, HLA-DMB, HLA-DPB1, HLA-DQB1, HLA-DRB1, HMGA1, HOXB13, HOXB2, IFI30, IKBKE, INPP5A, IQGAP2, ITM2C, ITPRID2, JADE2, JCHAIN, KCTD12, KIF20A, KLK2, KLK3,
KLRK1, KRT17, KRT19, KRT5, KYNU, LAMP5, LGALS1, LGALS2, LGALS3BP, LITAF, LPAR6, LPXN, LRIG1, LSM5, LXN, LY86, LYZ, MAGEA12, MAGEA3, MAGEA6, MAOA, MAP2K6, MCUB, MRPL13, MRPL15,
MSLN, MSMB, MT1E, MUC16, MUC5B, MYRF, NAAA, NCAPH, NDN, NEBL, NME4, NPAS2, NPY1R, NQO1, NRGN, NTS, NUTF2, PDE10A, PDE3B, PDE4A, PGAM1, PIP4K2A, PITX1, PLBD1, PLCB1,
PLIN2, PLLP, PLPP2, PODXL, POLR2I, PPFIBP2, PPP3CA, PRKACB, PRKCB, PRKCQ, PROM1, PRSS21, PTGER2, PTPRN2, RAB40B, RAD54B, RAMP1, RARRES1, RCAN2, RELB, RGS10, RGS5, RNASE6, RNASET2, RNF130,
RRP8, RTN1, SAMHD1, SCGB2A1, SECTM1, SERPINA1, SGCB, SH3BP4, SLC1A1, SLC39A8, SLC44A4, SLCO3A1, SORBS3, SORD, SOX9, SPRY2, SPRY4, SRGN, SSBP2, ST14, STUB1, STX1A, TACSTD2, TBCB, TGM2,
TLR4, TM4SF1, TMEM45A, TMPRSS2, TMPRSS4, TNFRSF1B, TNFSF10, TPD52, TPPP3, TRH, TSC22D1, TSPAN1, TSPAN8, TXNDC9, UCP2, UGT2B28, WFDC2, ZDHHC11, ZFHX3, ZNF467, ZYX

Down-regulated or lower (245):
SIRT3, CCNG2, IGLL1, PRPF4, IRS1, ARMCX1, CLDN1, PPP1R15A, SIK1, TMEM131L, SNAP25, LBH, KLK10, GDPD3, HMOX1, PFKFB3, FAM117A, SAMD4A, AKR7A2, DDIT3, HOMER3, F3, S100A8, CDKN1A, SNX11,
RGS16, MAP2, HSPA13, ZMYM2, ST3GAL5, NR4A2, RXRA, EREG, MICAL2, RAB11FIP1, CSRNP2, EGR3, ZNF430, ZC3H12A, TOB2, RAPGEF2, EDNRB, PLCB3, EIF1, EIF2AK3, DNM1L, PYCARD, GBP1, ACADVL, NID2,
CAV1, NR3C1, KDM6B, AMIGO2, USP6NL, SLC35D1, UPP1, ISG20, ANGPTL2, KLF6, PCSK5, NR4A3, KLK11, DDIT4, P4HB, NRN1, AKR1C3, BTG1, RCN1, LGR4, ACTB, TTC39A, ZNF266, CEMIP, CD55,
LSM7, HLA-B, FLRT3, SFRP4, RRP12, QSOX1, PTPRE, IER2, AHCYL1, PELI1, PSMD5, IER5, BASP1, PDGFD, FBXW7, GSAP, GADD45B, AKR1C2, CDK4, ASS1, ARHGEF2, ALDH1A1, HPS4, GLS, DHRS9,
LIPG, MCL1, DNTT, DUSP1, IGFBP6, HMGCR, HLA-F, NCAM1, RAB14, CRCT1, JUND, NR0B1, HIC2, XPO7, COMP, SKP2, SRPX, SERTAD2, OS9, CLIC3, CD200, BSPRY, CCNL1, IRF1, AGT,
HAL, RAB7A, RCAN1, DPEP1, ENPP1, HMGCS1, MYB, JADE3, ZFAND5, CHIC2, CAV2, TXNIP, ID4, GSDMB, JUNB, ITSN2, AKR1C1, CITED2, AREG, TOX3, DEPP1, GAS1, ZFAND6, TGFBR2, NT5E,
PLEKHM1, HILPDA, CDV3, DACT1, CXCL3, KCNN2, SESN1, AEBP1, STC1, CTH, COL11A1, TUBB2B, TUBB2A, MMP1, CIAO3, STC2, MSMO1, PDLIM2, CALB1, LDLR, LRRC17, IFRD1, VEGFA, LYST, PIN1,
RUNX1, OLFML3, AMOTL2, OLFM4, ZBTB43, BCHE, TFF3, KRAS, IGFBP5, HECA, GNG11, TSC22D2, KCNJ16, ADAMTS5, BMP2, ZFP36L2, KLF10, NARF, PHLDA2, TUFT1, TIMP3, ZSCAN18, PLS3, SLC24A3, TM4SF4,
GRAMD1B, PIM1, CRABP1, LRRC15, NR4A1, FLG, SMAD1, TNFSF4, PCSK2, NDEL1, SERPINE2, RBPMS, CCN2, JMJD6, BTG2, TFPI2, VSNL1, INSIG1, SYBU, HSDL2, CAPRIN2, TRIB3, SLC39A14, LOX, ARMCX2,
TENT5A, YPEL5, ELOVL4, FOSB, NEDD9, CDK8, CSRP2, PPP2R5E, NGRN, BEX1, DUSP5, SELE, MTCL1, CHAC1, SPINK2, EFEMP1, PTGS2, EFNB2, SUSD6, PHLDA1
